Bitopertin
Homo sapiens, Enrichr library LINCS L1000 Chem Pert Consensus Sigs

Set type: genes differentially expressed after treatment with a drug or compound
Resource: https://maayanlab.cloud/sigcom-lincs/#/Download

Up-regulated or higher (245):
ABCA1 ACTA2 ACTG2 ADA2 ADAR ADGRA3 ADH1B AK4 ALDH1A2 ALOX5 AMACR ANXA11 AQP9 ARHGAP26 ARHGEF40 ARHGEF6 ATP2A2 ATP2B4 ATP5MC2 BPHL C1R C2CD2 C2CD5 C5AR1 C7
CAPN3 CASC3 CCR1 CD14 CD163 CD209 CD82 CD93 CEACAM5 CEACAM6 CENPE CHI3L2 CLCN3 COG7 COL4A5 COL5A2 COLEC12 CTNNAL1 CXCL1 CXCL2 CXCL3 CXCL8 CYP1B1 DAPK1 DDX21
DDX42 DEFB1 DENND4C DGLUCY DHTKD1 DIAPH2 DVL3 E2F2 ECPAS EGFL6 EGR1 EIF4B ENO2 F13A1 F8 FAM120A FAM171A1 FCGR2B FCGR3B FGFR3 FGR FKBP11 FLNA FSTL1 FUS
FXYD3 FXYD6 GALNT12 GALNT7 GAS1 GDF15 GLUL GNAI1 GNAQ GOLM1 GPI GPNMB HERC5 HLA-DRA HLA-DRB1 HMGB1 HNMT HNRNPA3 HSD17B4 HSP90AA1 HSP90B1 HSPD1 HUWE1 IDH2 IFI16
IFI27 IFI44 IFI44L IGFBP2 IGFBP5 IKZF1 IL13RA2 IL1RN IRS2 ITGAL ITGAM JARID2 KANK2 KCTD12 KDM3A KDM6A LAMA3 LAMC1 LAMP3 LAPTM4B LGR5 LMO4 LRBA LRIG1 LRRFIP1
MAFB MAN1C1 MAN2A1 MAOA MARCO MCOLN1 MECOM MEIS1 MEIS2 MGP MLXIP MMP12 MNDA MPHOSPH8 MPP1 MRPS16 MSL1 MTR MX1 MX2 MXI1 MYH11 MYLK NCF2 NCKAP1L
NCOA1 NFATC3 NPIPA1 NRGN NSD2 NUSAP1 OAS1 OAS2 OAS3 ODAM OXA1L P4HA1 PABPC4 PALLD PALMD PARD3 PBX1 PBX3 PDZK1IP1 PDZRN3 PER2 PFKP PGAM1 PGGHG PI3
PLAT PLBD1 PLEKHB1 PLN PLTP PNMA2 PRAME PRKCB PRKDC PRUNE2 PSIP1 R3HDM2 RAMP1 RASA4 RBM26 RBPJ RNASE1 RNF144A RPL10 RPN2 RPS4Y1 RRAGD RRS1 RSAD2 S100A7
S100A9 SARAF SCD SELENBP1 SELENOP SERINC5 SERPINA3 SERPINB2 SIGLEC1 SLC6A14 SLCO2B1 SMC1A SOBP SORBS1 SPARCL1 SPG11 SPINK1 SPP1 SRC SRPX STK26 SVIL TARBP1 TBL1X TBX3
THOC2 TJP2 TNC TNFAIP2 TNFSF10 TOX3 TREM1 TSPAN8 TWIST1 UBA1 USP18 USP9X VCL VWF WLS WT1 XAF1 XPO7 ZMIZ1 ZNF395

Down-regulated or lower (247):
ABLIM1, ADGRG2, AGT, AKR1C1, AKR1C2, AKR1C3, ALB, AMDHD2, AMIGO2, ANOS1, ANXA1, AP4S1, APMAP, APOB, APOH, ARG2, ARHGAP29, ARNT2, ATG101, ATN1, ATP6V1D, AXL, AZGP1, BCAP29, CA2,
CA4, CALCRL, CASD1, CCN2, CCT5, CD36, CD40, CD55, CEMIP, CFH, CGA, CGRRF1, CHAC1, CHIC2, CILP, CITED2, CLIC3, CLIC5, CLU, CNN2, CNOT3, COBL, COMMD8, COMP, CRIP1,
CRIP2, CRYAB, CSK, CXCL14, CXCL9, CYB5A, DENND1B, DHDDS, DIO2, DLC1, DUSP14, EAF2, EAPP, EDN3, EEF1A2, EFNA1, ELANE, ELOVL4, EN1, EPHA3, EPS8L2, ETFA, EXPH5, EXT1, FABP7,
FCER1A, FHL1, FHL2, FKBP4, FUT1, GADD45A, GCH1, GCLM, GDPD5, GLRX2, GLRX3, GNG11, GOLT1B, GRAMD2B, GREM1, GRIK2, HACD2, HAPLN1, HLA-C, HSD17B2, ICA1, IFT46, IL18, IL1R2, INHBB,
INPP4B, ISG20, ITGB1BP1, KDELR3, KDM5D, KRT10, KRT15, KRT18, KRT23, KRT7, KRT8, KRT81, LDOC1, LGMN, LILRA4, LPL, LRRC1, LTF, LXN, MAP7, MEST, MET, MFAP2, MFAP5, MMP2,
MNAT1, MPZL2, MRPL12, MRPL13, MT1E, MT1F, MT1G, MT1H, MT1HL1, MT1M, MT1X, MT3, MTCL1, NAT1, NDUFS6, NELL2, NIT1, NME7, NNMT, NOTCH2, NVL, OPN3, P3H2, PAK1IP1, PAPSS2,
PCLO, PCSK1N, PEG10, PERP, PFDN4, PHACTR2, PIM1, PLAC8, PLEKHF2, PLEKHM1, PLPP2, PON2, PON3, PPARG, PRELID3B, PSMA2, PSMA6, PSMC6, PSPH, PTS, PXDC1, PYCARD, RABAC1, RBP4, RFTN1,
RGS2, RLN2, RND3, RNH1, RRAGC, RRAS2, RTN2, S100A4, SAR1B, SCAND1, SCGB1D2, SCGB2A1, SCRG1, SDC1, SDC2, SDC4, SERPINE2, SEZ6L2, SFN, SGCE, SGK1, SGPP1, SLC1A1, SLC30A1, SLC35A5,
SLC38A1, SLC7A5, SLCO4A1, SLFN12, STK17A, STMN2, STX7, SWAP70, TAP1, TCL1A, TES, TF, TFPI, TFRC, TGFB1, TGFBR2, THBS2, TIMM9, TIPARP, TM4SF1, TMED3, TMEM126B, TMEM14A, TMEM165, TMEM204,
TMEM243, TMEM267, TNFRSF11B, TOR4A, TP53I3, TRAPPC3, TRAPPC4, TSPAN13, TSPAN6, TXNDC9, TXNL1, UGT2B28, UPP1, VAMP8, WTAP, YTHDF1, ZG16, ZNF329, ZNF415, ZNF544, ZNF586, ZSCAN18
